# Genes Down-Regulated In Astrocytes Of HD Patients Vs Control PMID32681824

Organism: Mus musculus
Source: Enrichr library HDSigDB Mouse 2021
Set type: gene signatures collected for Huntington's disease research
Resource: https://www.hdinhd.org/

Genes (1456):
P2ry14 Slc25a36 Sfxn5 Slc25a37 Ube2j1 Angptl4 Phip Ap3b1 Prdx1 Bsg Elp4 Chchd2 Atp10d Mt3 Ccdc66 Plpp3 Nrg2 Dzip3 Tbck Pdzd8 Capstert Mmd2 Slc6a1 Nckap1 Xkr6
Rufy3 Ankfn1 Sik3 Gpatch2 Slc4a4 Thsd1 Appl2 Id4 Nktr Clybl Per3 Ndufs4 Akap9 Mfge8 Clk4 Zfr Ubr2 Mamdc2 Cpeb4 S100a13 Adk Tfg Spry2 Lrrfip2 Sfpq
Tjp1 Cox4i1 Ankrd10 Cables1 Glud1 Klhl5 Kmt5b Atad2b Asph Nbea Cfap70 Mtif3 Fam199x Spacdr Mon2 Mrps16 Taf1d Csnk1a1 Rhobtb3 Eif5 Hsf4 Hnrnpdl Naca Prpf4b Commd10
Tent2 Sppl2b Rps23 Clcn3 Akap12 Nrbp2 Chsy1 Nsmaf E2f3 Nkain3 Kpna3 Frmd4a Btrc Vwa8 Enox1 Sltm Hook3 Slc14a1 Lhx2 Usp40 Tubb4b Immp1l Cdk5rap3 Orc3 Rpl27a
Pdlim3 Glmn Esyt2 Parp6 Nipbl Golga1 Reps1 Srsf7 Mycbp2 Arfgef1 S100b Eid1 Rps6kc1 Actb Pan3 Sdc4 Bbs2 Kifap3 Abcd3 Pfdn1 Ric3 Spata1 Uqcrc2 Lrrc3b Fgfr3
Ppp2r2b Nrcam Abhd2 Dock4 Map4k3 Secisbp2 Kcnd3 Slco1c1 Abcc9 Mapk8 Sf3b1 Pgp Ldah Pdzrn3 Chl1 Efemp1 Cry2 Coxfa4 Cadm2 Hddc2 Hmgn3 Dio2 Itga7 Rpl19 Gapdhrt2
Apoe Lrrc49 Afg1l Zscan5b Dync2li1 Nol4 Tm2d1 Arsg Setd5 Man1a2 Map2 Brinp2 Intu Celf2 Grik2 Phf20l1 Ercc8 Dhx32 Cgnl1 Wdpcp Ccpg1 Lonrf2 Cnksr2 Ooep Ankub1
Rb1cc1 Ccdc14 Tut4 Pbp2 Ddah1 Adhfe1 Cacnb2 Cep192 Ccdc24 Pias2 Ralgapa1 Ubn2 Tenm3 Rps15 Dmtf1 Zc3h8 Elovl6 Stom Rps13 Fermt2 Pnisr Cryl1 Ppp1r12a Mettl24 Hibadh
Spag9 Abcd2 Eml4 Tom1l2 Pibf1 Mettl15 Shroom3 F3 Birc6 Scmh1 Gna14 Slit2 Map3k13 Sat1 Kmt2e Ecpas Uri1 Amz2 Rps6 Cox20 Nt5e Zdhhc21 Ndufaf8 Pdgfrb Arid1b
Myef2l Sds Caps2 Commd6 Hif1a Mccc1 Rhoj Fbxl5 Wdr7 Farp1 Tmem260 Uso1 Ccdc88a Pde4b Hepacam Spata7 Mast4 Upf3a Arhgap24 Crb1 Casd1 Lrrc7 Pik3r1 Cd38 Arhgef26
Smim8 Tubb2b Fut10 Eif3e Prkacb Xpa Abcb7 Btbd8 Ppm1l Galnt1 Bmpr1b Dnm1l Sat2 Sf1 Srp14 Smchd1 Clip1 Ndufb3 Eri2 Dpp8 Cep63 Msh3 Slc25a27 Sod1 Aak1
Wif1 Rnf150 Hspa5 Commd1 Ascc3 Rnf111 Rpl36al Ldhb Mtm1 Cdh2 Zcchc7 Raver2 Magi2 Spon1 Gpam Pnkd Atp1b2 Zdhhc13 Elovl2 Tmx3 Ndufb2 Dcun1d1 Son Vps13c Trmt10b
Greb1 Hfm1 Cd47 Hivep1 Brinp1 Rev3l Ndufa12 Pclo Galnt7 Ttc3 Snrk Ehmt1 Foxg1 Rgs7 Aasdh Nek9 Hdac8 Dlc1 Frs2 Fgd6 Fam120a Mgll Acss3 Oga Tmcc1
Zmym2 Tmco1 Plekho1 Rpp38 Mef2c Trim33 Sec23a Rnf217 Denr Rps7 Mllt3 Adgrb3 Stox1 Cops9 Togaram1 Luzp1 Slc25a12 Zfyve21 Tcf7l2 Adm Cntnap3 Gnao1 Ncor1 Bmper Gpr155
Adi1 Mmp28 Atp2c1 Sugp2 Ubxn4 Herpud2 Apoc1 Pctp Nr3c2 Chka Cltc Ptar1 Lancl2 Garnl3 Slc15a2 Fgd4 Kif1b Tnik Ugp2 Tmem168 Eps15 Zc2hc1a Sec62 Mindy3 Fam227b
Etfa Ice1 Dbi Pld5 Ednrb Hgsnat Slitrk2 Rdx Uba6 Cdh20 Vps54 Tns2 Nkain2 Scfd1 Wnk3 Ptpn13 R3hdm1 Pde5a Npas3 Xaf1 Gopc Xrcc5 Meis1 Rpl29 Sclt1
Avil Sgpl1 Pogz Pou2f1 Sobp Usp15 Nrsn1 Angel2 Asap2 Yme1l1 Lyve1 Dhx29 Moxd1 Cggbp1 Itm2c Cdk8 Rpap2 Med12l Primpol Itsn1 Glul Sbf2 Alcam Rpl37rt Tox
Itm2b Rab11fip2 Nbeal1 Mtf2 Capn7 Klf12 Cmya5 Ankrd17 Serf2 Pigz Rsf1 Atp6v1h Mfap3l Elmo2 Sh3rf3 Rpl38 Bcar3 Snx14 Plscr4 N4bp2l2 Npl Odr4 Tusc3 Ythdc2 Mrpl51
Nod1 Fads2 Rnmt Mtmr3 Rps27a Dmgdh Serp1 Thsd4 Tmem132a Vim Slc30a9 Klhl23 Lmln Ppp2r2c Hsd17b4 Rpl14 Ppdpf Rock2 Exoc1 Aldh1a7 Atp13a4 Vegfa Tax1bp1 Rasa1 Gli3
Gabrg1 Caprin2 Mov10 Exoc7 Ntrk2 Mark1 Cox7b Cpe Spag16 Epha6 Ano8 Mgst1 Nsun3 Srsf2 Znrf3 Zranb3 Pcdh7 Clasp1 Slc3a2 Tcerg1 Zscan18 Meis2 Pcmtd1 Glrx Pde3a
Plpp1 Ralyl Slc25a46 Abcd4 Filip1l Gpbp1l1 Sema4a Carmil1 Caln1 Cc2d2a Rpl36a Eea1 Syt14 Nnt Ccnl2 Ccnc Etfdh Hltf Klhl28 Decr1 Mterf4 Tdrp Rabgap1 Cpne8 Oaf
Fat3 Mdh1 Rpl11 Atf7ip2 Katnal2 Unc79 Kcnip1 Dgkg Armcx4 Ahi1 Fam185a Ror1 Syt11 Fsip2 Add1 Pon2 Fbxl2 Fxyd1 Camk4 Rabgap1l Scfd2 Mgat4c U2surp Cxcl14 Epha4
Dnah14 Reck Arsj Abhd18 Jarid2 Ckmt2 Tlk1 Capza1 Slc1a3 Erlec1 Lgr4 Selenof Rpl23a Zfyve16 Wasf3 Edem3 Atl2 Pced1b Sult1a1 Raph1 Slc35h1 Braf Mpped2 Fktn Bckdhb
Kat2b Crybg3 Ppwd1 Lrp12 Stxbp5 Paqr3 Tshr Slc6a11 Itfg1 Cyfip2 Lrrc4c Bclaf3 Oxtr Fstl5 Ppp1r3c Plekhg1 Chst1 Lgi1 Rbmx Ndufv1 Galnt16 Hibch Rasl10a Zranb2 Acadm
Ate1 Setd4 Kif3a Slc25a48 Mtx2 Wls Tsc22d2 Wdr59 Nasp Ndufb4 Mkln1 Hmgn2 Hectd2 Hsdl2 Fbxl17 Rps24 Il33 Atp2b2 Cstb Rpl30 Slc18b1 Slx4ip Tsc22d1 Ano10 Erbb4
Hnrnpa2b1 Ddhd1 Prkg1 Lonp2 Cdc42bpa S100a1 Scaf11 Atp1a2 Rpl15 Dph6 Sgip1 Cecr2 Col11a1 Anks1b Trdn Ppp1r9a Pik3c2a Nsd3 Entpd1 Dach1 Rcn2 Scrg1 Gtf3c6 Kdm5b Gnaq
Fn1 Osbpl11 Hnrnpd Ola1 Actr2 Olfm2 Fars2 Epc1 Glcci1 Efcab6 Purg Sos2 Col5a3 Lclat1 Gria2 Adam23 Zdhhc17 Rab6a Fndc3a Trip12 Luc7l3 Tnrc6c Faf1 Scaper Smurf2
Eno4 Ephb1 Kremen1 Eya1 Setd3 Tyw5 Arl3 Bhmt2 Dhx36 Polk Trpc1 Mfap3 Phf21b Rnh1 Wrn Hint1 Pign Cat Hmg20a Eif5b Usp25 Rab28 Epb41l5 Fez2 Fgf2
Cep350 Uqcrh Pmp2 Wdr35 Naaladl2 Phc1 Apc Macrod2 Maged1 Jmjd1c Strbp Eef1a1 Ift88 Cox7c Sh3glb1 Nedd9 Ccser1 Serpine2 Slc8a1 Nek1 Arhgef9 Lsamp Kctd8 Sptbn1 Invs
Notch2 Bcl2l14 Crym Pde10a Bdh1 Far1 Ppm1b Sox6 Dennd4c Numb Lrp1b Myo6 Pdlim5 Tab2 Chn1 Map9 Map3k5 Gpatch2l Ccs Cep112 Cc2d2b Magi1 Foxj3 Spata6 Epm2a
Caap1 Pcnx4 Mtmr1 Robo1 Fbxl7 Spred2 Mro Kalrn Cacna1a Ahctf1 Nid1 Thsd7a Brwd1 Lrp1 Chst9 Cd46 Clasp2 Pkn2 Sugct Pid1 Nkain4 Cst3 Gpm6a Ifitm1 Hif3a
Oat Ptcd3 Klhl2 Inpp4b Mtmr10 Htra1 Tarbp1 Krit1 Clec16a Tma7 Syne1 Esrrg Rps25 Rbm26 B3galnt2 Ttc17 Tmem132c Spop Phlpp1 Paxbp1 Eps8 Timp3 Maoa Gabrb1 Zc3h12c
Apip Aldh7a1 Micu3 Acap2 Vps29 Sec31a Strip2 Ppp3ca Cep57 Kif5b Taf15 Cplane1 Ston2 Pcca Gpcpd1 Apcdd1 Sox5 Srsf11 Mtr Phc3 Bicc1 Adgrl3 Wdr27 Sparcl1 Ppp1r1b
Nfia Lrp4 Sema4b Stk3 Usp3 Mthfs Fggy Shprh Ptn Spin1 Gtf2i Rnf180 Col23a1 St3gal5 Actg1 Ints10 Nin Agt Epb41l2 Dnm3 Aass Efr3a Rsrp1 Pms1 Rgs20
Ryk Cnih3 Rnpc3 Grin2c Ddx17 Gprasp3 Ppp6r3 Tnpo1 Pten Rpl7 Hopx Lmo3 Lrpprc Babam2 Irak1bp1 Asrgl1 Slc1a2 Pou3f2 Mid1 Cdhr3 Acsl3 Ppp2r5a Washc4 Hs2st1 Taok3
Ophn1 Ralgds Cfap221 Rbfox2 Hnf4g Cyp7b1 Pde4d Mcm9 Alpk1 Adamts17 Pmp22 Armh4 Phactr1 Uqcr10 Echdc2 Selenoi Itgb3bp Pcgf5 Tmem220 Rap1gap2 Tenm2 Nf1 Secisbp2l Ddx24 Atr
Gpatch8 Akap7 Pigc Pcm1 Gpld1 Ufl1 Rab11a Srgap3 Cul5 Hmgn1 Rhob Efr3b Fhit Ndrg4 Ndrg2 St7 Capn2 Fam184a Pros1 Gabra4 Gfra1 Ccdc82 Ptpn9 Dmxl2 Mpc1
Nckap5 Spred1 Ahcyl2 Usp16 Tex9 Pfdn5 Inpp1 Katnbl1 Gpc5 Setx Kcnip4 Trim9 Ppp3cc Btaf1 Gphn Wnt5b Sptan1 Ppp3cb Sri Papln Scara3 Abca1 Scg3 Strn3 Tmem170b
Xrra1 Armh1 Mff Pdcd6ip Parg Upp2 Uggt2 Rpl35a Kctd16 Astn1 Rbms3 Ubr3 Arl13b Add3 Hhipl1 Cadps Ap3b2 Tmod2 Fnbp4 Psma3 Gja1 Rplp1rt Etnppl Idh2 Trpm7
Tomm7 Hs3st5 Slain2 Pole2 Cebpd Tbc1d19 Psd3 Ankrd12 Cyp46a1 Stk39 Osbpl6 Uba5 Usp47 Phf14 Lgi4 Mrpl33 Dynll1 Acyp2 Zbtb43 Gabra2 Fbxo21 Rorb Wsb1 Dennd1b Adgrg1
Dpy19l3 Arhgef12 Immp2l Gatad1 Hsd17b12 Suco Eif1 Nova1 Mxd4 Golga4 Senp6 Mapk10 Nrf1 Pdxdc1 Aco1 Lrmda Zswim8 Orc2 Pbrm1 Knop1 Chd9 Fads3 Ddx5 Ncan Mtrex
Neo1 Gcfc2 Aig1 Akap10 Saraf Alk Vps13a Gdap1 Ankar Ythdf1 Ap2b1 Nap1l4 Tspan7 Cacna1c Gm773 B4galnt4 Pde7b Actr3b Snrnp70 Ccser2 Kif21a Rimklb Fam204a Golgb1 Tpr
Agl Smg1 Fbxo7 Atp2b1 Itpr2 Gsap Ero1b Hectd1 Ext1 Rab4a Atp13a5 Camta1 Stk33 Ilk Pcdh9 Stradb Terf2ip Lyplal1 Prelid2 Rgl1 Bicd1 Ryr3 Itga9 Rpl10-ps3 Tmem132d
Rgs11 Pcbd2 Me1 Etv1 Pcdh10 Tdrd3 Aldh1l1 Nipsnap2 Srpx2 Hnrnpc Gpd2 Srrm1 Ube3a Hdhd3 Arhgap32 Fbxl13 Ica1l Mkrn3 Apba1 Fam181b Scrn3 Pard3b Gramd1c Ttc8 Tbca
Dpy19l2 Thoc1 Nmnat3 Wdr12 Zmym4 Tank Baz2b Lmbrd1 Myo10 Chrdl1 Col16a1 Fabp5 Apc2 Hadha Vdac3 Tfcp2 Senp5 Sel1l3 Dtna Pamr1 Ociad1 Cachd1 Nus1 Ttc19 Atad1
Sirpa Ckb Cdh10 Apoo Mphosph8 C2cd5 Sgk3 Pcnx2 Ndfip1 Mak Galnt11 Actr10 Cdh12 Pou6f2 Rida Tmem164 Napepld Slc44a3 Cpq Acss1 Igsf11 Unc5c Bdp1 Gramd1b Ntrk3
Malrd1 Fnbp1l Prepl Calm1 Tm9sf3 Cacna1b Kctd3 Zeb1 Vezt Nhsl1 Crebzf Rlbp1 Slc35f1 Fastkd1 Gldc Dclk2 Negr1 Arhgap31 Itgav Ifitm2 Cadm1 Arglu1 Ammecr1 Ralgps1 Cpt1a
Sumf1 Csgalnact1 Cbr4 Atxn10 Ppip5k2 Ccdc171 Me2 Chpt1 Baalc Pgm1 Grid1 Rbbp6 Armc8 Phkb Herc2 Smarca2 Sec13 Lmod1 Megf10 Dcaf10 Clhc1 Senp7 Xrn1 Nmd3 Omg
Afdn Srsf4 Sfxn1 Ric1 Ifngr2 Hacd3 Rpl5 Ano5 Ankrd29 Mrps5 Zmat1 Rasa2 Heph Abl1 Msrb3 Cdc14b Thbs4 Crim1 Tubb2a Tmsb4x Otud7a Phactr3 Golga2 Terf1 Bex3
Rnf130 Arid4a Sdc2 Ncam1 Zswim5 Ncoa1 Wwc1 Crlf3 Rps12 Atrn Ttyh1 Ddx50 Nfe2l2 Snta1 Rab3gap2 Ptprz1 Herc1 Fbxl4 Prdm5 Fth1 Wdfy3 Pdgfc Prkn Tpt1 Tbc1d1
Dennd5b Nsrp1 Rbl2 Nme3 Kbtbd12 Cep85l Rpl32 Rfx7 Zfand6 Unc80 Plcb1 Fkbp10 Adgrv1 Lpin1 Atp2a2 Slc1a4 Ranbp9 Il7 Nucb2 Ptch1 Sap18 Cirbp Grid2 Cdc16 Zfhx4
Rps4x Cyb5a Ahcyl1 Gcc2 Zswim6 Ttpa Ddit4 Ralgapa2 Ormdl1 Usp24 Mapre2 Cep164 Dlg2 Ppm1k Ube2e3 Gstcd Cox6c Nrxn1 Bmp2k Igsf10 Foxred1 Magi3 Sgce Smurf1 Gpm6b
Prickle2 Lrrn3 Atp9b Pdk4 Gpr37l1 Pnpla8 Fgfr1op2 Cspg5 Klhl8 Atrx Dzip1 Dnajb14 Prex2 Ktn1 Sall3 Fam171b Rbm25 Rbmxl1 Slc9a6 Slc35f5 Tmed8 Nrp1 Wdr17 Trim66 Cwc27
Itgb1 Rbm39 Hmgcll1 Mapk4 Myo9a Plxna2 Tiparp Chchd10 Zhx3 Mboat2 Fbn1 Tom1l1 Csad Cldn10 Gpr173 Poli Fut9 Aqp4 Mat2a Aifm3 Lin52 Cmc2 Sorcs2 Fam162a Dennd4a
Helz Dmxl1 Tra2a Pnn Acer3 Sh3rf1 Letmd1 Id2 Plagl1 Gabbr1 Schip1 Ptprg Ppp2r3a Sox2 Psmg4 Abi1 Ltn1 Acaca Pja2 Grm7 Nfat5 Acsbg1 Grm3 Kidins220 Arnt2
Pus7l Pkia Ids Xpo1 Kcnq3 Mertk Nrp2 Ptpn4 Larp1b Trerf1 Agbl4 Tspoap1 Slf2 Cyb5b Eaf2 Rplp2-ps1 Dync2h1 Cdk13 Rbfox1 Mrps25 Ankdd1a Klhdc10 Acadvl Rerg Mnat1
Ttc14 Cnot4 Pitpnc1 Ccdc191 Extl2 Arhgef11 Enho Cisd1 Bcan Alms1 Rbm28 Scp2 Nav3 Dlgap2 Tefm Galnt13 Rassf4 Plcg1 Rad51b Stk17b Arhgap5 Tmem232 Clip4 Rps11 Mbd5
Gnptab Washc3 Arpp21 Lifr Crls1 Btbd10 Fkbp9 Tpcn1 Pbx1 Cmip Tmem132b Htt Fgf14 Phka1 Ankrd26 Rpl23 Lrig1 Uqcrb Fbxw11 Sec63 Rpl24 Dchs2 Srsf5 Slit1 Gjb6
Ddx18 Brinp3 Prss23 Ntm Ryr2 Fgfr2

Study: PMID:32681824
